ETP-46464
Homo sapiens, Enrichr library LINCS L1000 Chem Pert Consensus Sigs

Set type: genes differentially expressed after treatment with a drug or compound
Resource: https://maayanlab.cloud/sigcom-lincs/#/Download

Up-regulated or higher (247):
BIK, KRT8, DYNLT1, GPSM2, TBC1D5, OLFM4, HBD, AREG, EPHB2, PRKAR2B, PRSS23, NET1, TSPAN4, CCN2, ORAI3, CRABP2, KLF7, GREM1, MEIS1, TNS3, COL18A1, C1R, CRYL1, ANPEP, EHD2,
ZNF185, MGLL, MT1X, CDC42EP3, ZBTB18, AKT3, AHNAK2, RTN2, PBX1, GPR137B, PABPC4, SEMA3A, SLC16A5, JUP, LY6E, TFAP2C, PRSS8, MT1G, DKK3, EAPP, DPYD, PDGFRA, DIDO1, TRIP6, NUP85,
KLK10, KIF20A, POLR1D, MT2A, TUBA1A, ARHGAP6, HOPX, AGRN, GATM, ALDOB, LTBP2, PLAT, SORL1, STOM, ALDH1A3, TLE4, CDH6, AREL1, KRT15, DEFB1, DSC3, CXCL12, PCCA, PMPCB, ITGA3,
MT1H, ZEB1, PPP2R5C, PBLD, OXTR, PITX1, CPS1, ARHGAP29, EHF, KLHDC2, TMX4, GPER1, RIN2, CDKN1B, RGS10, IFITM2, CSGALNACT1, NMU, GNAS, EFNA1, MACF1, SCEL, PPDPF, TCF21, TCEA1,
FZD6, NETO2, CLIC5, ELK3, MTMR11, CYP4A11, ATP9A, ITPRID2, SERPINE2, IFITM3, CES2, SELENBP1, EFEMP1, CCNB2, DLD, C7, MT1HL1, RASSF2, SUCLG2, CELSR1, IFITM1, TFPI2, KRT6B, DEPTOR, RPS4Y1,
TNC, MAGEA6, CDC42BPB, MOK, NR3C1, NT5E, TRAF3, AQP3, F3, WNK1, TMEM231, IMPDH2, IDH2, CFD, KAT6B, JCHAIN, ABCC4, KRT18, LRRC17, XK, S100A2, WT1, FBLN1, FGFR3, BBOX1,
KRT7, MSLN, HMGA1, FZD2, SEL1L, CAVIN2, PRAME, GNG11, TRIM44, PTPRK, ZNF580, ECHDC3, FBN2, LAMP3, SCGB1A1, MTA1, ITGA6, PHF3, PDCD4, TGFB1I1, DST, PTCH1, PCK1, CD9, S100A14,
CRIP2, NFIB, F2R, KLK8, BCAM, BRD8, EDN3, ALDH6A1, ZNF277, RIPK4, ID1, KLF4, SFRP1, TMPRSS3, SPARC, NIPSNAP2, EIF2S3, PLCL1, MBOAT2, ADGRG6, TPPP3, MUC16, CFI, DNMBP, ITGB5,
LGALS1, TACSTD2, PSIP1, VTCN1, SGK1, ACTN4, NOP53, BASP1, ST6GAL1, CCN1, SINHCAF, CCDC28A, KCNN4, SLC4A1, TNNT1, KRT6A, TGM2, KLK11, USP25, ESD, RESF1, CDKN1C, MT1E, FAM3C, TFPI,
LAMA5, HBB, TIMM9, ZNF512B, PCMTD2, MET, MT1F, RPS6KA2, RYR1, ANXA1, IGF2BP3, FOXF1, VWF, MAN1C1, PDGFC, MAGEA3, PELI2, HEY2, DPEP1, SLC3A1, MN1, TM4SF1

Down-regulated or lower (244):
ABCB6, ABCG2, ABHD5, ADAM12, ADGRG2, ADM, AFP, AGT, AIM2, AKR1C1, AKR1C2, AKR1C3, ALDOA, ALDOC, ALG8, ALOX5, ALOX5AP, ANXA10, ANXA2, APBB2, APOC1, APOL2, ARCN1, ASCL1, ASTN2,
ATG101, ATP8B1, AZGP1, BEX1, BMP2, BNIP3, CA9, CALCA, CALCB, CARHSP1, CASP10, CASP7, CBR1, CCDC86, CCL20, CCNB1, CD177, CD300A, CDC42SE1, CDKN1A, CENPX, CH25H, CHAC1, CHGB, CHI3L2,
CKS2, CNPY3, COG7, CPE, CREM, CRYAB, CSTB, CTSE, CX3CR1, CXCL13, CXCL3, CXCL5, CXCL8, DBI, DDIT3, DDIT4, DHCR7, DHDDS, DHRS2, DUOX2, DUSP14, EDNRB, ENO2, ENOPH1, ENPP1,
FASTKD5, FEN1, GATA3, GCH1, GCLM, GJA1, GLA, GLIPR1, GPC3, GPM6B, GPX2, GRSF1, GSTA4, GUCY1A1, GZMB, HAUS2, HILPDA, HK2, HMOX1, HNRNPAB, HSPA5, HSPB8, IDI1, IFI30, IL13RA2,
IL1R2, INA, ITGAM, JMJD6, KCNK12, KIF5C, KPNA2, LCK, LPL, LRRC15, LRRC59, LTB, LTF, LYZ, MAGT1, MAP1A, MAP7, MAPT, MEA1, MLLT11, MMP12, MMP3, MNDA, MOCOS, MRPS15,
MRPS16, MSX1, MYBL2, MYBPC1, MYDGF, MYO1B, NAMPT, NAT1, NDRG1, NEBL, NFATC3, NMB, NPIPB3, NPY, NPY1R, NQO2, NRCAM, NRN1, NTRK2, NTS, OAS1, OLFM1, OSER1, P4HA1, P4HA2,
PCSK1, PDIA3, PEBP1, PELO, PFKP, PFN2, PGAM1, PGD, PI3, PIP, PIP5K1B, PIR, PLOD2, PPARG, PRDX2, PROM1, PRPF19, PSAT1, PSMB2, PTP4A2, PTS, QPCT, RAB11FIP1, RAB5IF, RADX,
RAP2A, RARRES2, RASSF1, REEP5, RET, RHOB, RHOH, RNF128, RTN3, S100P, SCD, SCG2, SCG5, SCGN, SDC2, SDF2L1, SERPINA1, SERPINI1, SLC1A1, SLC2A3, SLC39A6, SLC5A6, SMCO4, SNAP25, SNRNP25,
SNX7, SORD, SOWAHC, SPINK1, SRPRB, SRSF7, STAC, STC1, STC2, STEAP1, STMN2, STUB1, STX3, SYN1, SYT1, TAC1, TBC1D9, TCF7, TCN1, TENT5A, TF, TFAM, TFF1, TIMP4, TMED9,
TMEM100, TNFAIP6, TOX3, TRAPPC3, TSPAN13, TSPAN8, TTC39A, TUBB2A, TUBB3, TUBB4B, TUBG1, UCHL1, UGDH, VSNL1, YME1L1, YWHAH, ZMAT4, ZNF160, ZNF721
